7-aminocephalosporanic acid-4826
Homo sapiens, Harmonizome dataset CMAP Signatures of Differentially Expressed Genes for Small Molecules

Set type: small molecule perturbation
Association: gene-small molecule associations by differential expression of gene following small molecule perturbation
Measurement: gene expression by microarray

Increased expression (98):
ACTL8, ACVR1B, ADARB1, AFF2, AKT2, APBB2, ARC, ARID4B, ARL4C, BAZ1B, C22orf46P, CACNB2, CAV3, CCR7, CD86, CDK13, CEACAM4, CFAP45, CNOT4, COL13A1, CYP3A5, CYTH4, DCAF4, DOK2, EDN1,
ENPP4, EPB41L5, FBXW10B, FCN3, FGF16, FGL1, GPATCH2L, GPR4, GSDME, GULP1, GUSBP3, H2AX, HBS1L, IFT54, IRF4, IRF6, ITPR1, JAK2, JUN, MARK4, MIER2, MST1, MYL4, NFX1, NMUR1,
NOS1, NPTX1, NR3C1, NRG2, PCDH1, PCDHB13, PDE6B, PHC3, PHF7, PIPOX, POLR2J4, PPP1R14D, PPP5C, PROX1, PSMB2, PTGER3, QKI, RABGAP1, RGS14, RGS20, RNF6, RNGTT, RRAGB, RUNX1, SEL1L,
SIK2, SIPA1, SLC7A9, SMAD6, SMARCA2, SPOCK2, SPTBN4, TAPBPL, TEX15, TMEM176A, TMPRSS2, TNFRSF25, TPP2, TRMT9B, TSC22D4, TSPAN2, TTC28, USP46, WNK1, WSCD1, ZC3H13, ZNF112, ZNF652

Decreased expression (97):
- APLP1 (amyloid beta precursor like protein 1)
- NDRG4 (NDRG family member 4)
- TBC1D17 (TBC1 domain family member 17)
- MC1R (melanocortin 1 receptor)
- APEX2 (apurinic/apyrimidinic endodeoxyribonuclease 2)
- TRIP10 (thyroid hormone receptor interactor 10)
- SMG9 (SMG9 nonsense mediated mRNA decay factor)
- AMDHD2 (amidohydrolase domain containing 2)
- TAGLN (transgelin)
- NOC2L (NOC2 like nucleolar associated transcriptional repressor)
- CLDN15 (claudin 15)
- NECAB3 (N-terminal EF-hand calcium binding protein 3)
- VGF (VGF nerve growth factor inducible)
- INTS9 (integrator complex subunit 9)
- PRICKLE3 (prickle planar cell polarity protein 3)
- LIN37 (lin-37 DREAM MuvB core complex component)
- COQ6 (coenzyme Q6, monooxygenase)
- TMEM51 (transmembrane protein 51)
- MUL1 (mitochondrial E3 ubiquitin protein ligase 1)
- PGP (phosphoglycolate phosphatase)
- SLC26A6 (solute carrier family 26 member 6)
- H2BC11 (H2B clustered histone 11)
- ZDHHC14 (zDHHC palmitoyltransferase 14)
- PCSK7 (proprotein convertase subtilisin/kexin type 7)
- NHEJ1 (non-homologous end joining factor 1)
- SERPINH1 (serpin family H member 1)
- CCDC85C (coiled-coil domain containing 85C)
- SPAG4 (sperm associated antigen 4)
- EFNA3 (ephrin A3)
- TXLNA (taxilin alpha)
- FBRS (fibrosin)
- CLUHP3 (CLUH pseudogene 3)
- CIC (capicua transcriptional repressor)
- PTPRE (protein tyrosine phosphatase receptor type E)
- CRADD (CARD and death domain containing adaptor protein)
- NIPAL2 (NIPA like domain containing 2)
- MVD (mevalonate diphosphate decarboxylase)
- TMEM109 (transmembrane protein 109)
- ATXN2 (ataxin 2)
- HOMER2 (homer scaffold protein 2)
- GLI3 (GLI family zinc finger 3)
- GTF3C5 (general transcription factor IIIC subunit 5)
- RIPK1 (receptor interacting serine/threonine kinase 1)
- ZNF324 (zinc finger protein 324)
- CST6 (cystatin E/M)
- TMEM62 (transmembrane protein 62)
- CAPRIN2 (caprin family member 2)
- FKBP14 (FKBP prolyl isomerase 14)
- CENPT (centromere protein T)
- AP4M1 (adaptor related protein complex 4 subunit mu 1)
- ALOX12P2 (arachidonate 12-lipoxygenase pseudogene 2)
- CHPF (chondroitin polymerizing factor)
- USP27X (ubiquitin specific peptidase 27 X-linked)
- ARID3B (AT-rich interaction domain 3B)
- DGKZ (diacylglycerol kinase zeta)
- PIP5K1C (phosphatidylinositol-4-phosphate 5-kinase type 1 gamma)
- NECAP2 (NECAP endocytosis associated 2)
- RNF126P1 (ring finger protein 126 pseudogene 1)
- ATG9A (autophagy related 9A)
- C5 (complement C5)
- PLCB3 (phospholipase C beta 3)
- TRMU (tRNA mitochondrial 2-thiouridylase)
- GEMIN8 (gem nuclear organelle associated protein 8)
- RPUSD2 (RNA pseudouridine synthase domain containing 2)
- KRI1 (KRI1 homolog)
- TUBA3C (tubulin alpha 3c)
- ENTREP1 (endosomal transmembrane epsin interactor 1)
- SETD1A (SET domain containing 1A, histone lysine methyltransferase)
- CYB561D2 (cytochrome b561 family member D2)
- PHACTR4 (phosphatase and actin regulator 4)
- SDC3 (syndecan 3)
- LRP5 (LDL receptor related protein 5)
- CTDP1 (CTD phosphatase 1)
- IFT140 (intraflagellar transport 140)
- CLCN5 (Cl-/H+ antiporter 5)
- CCDC186 (coiled-coil domain containing 186)
- SIRT6 (sirtuin 6)
- PIGQ (phosphatidylinositol glycan anchor biosynthesis class Q)
- HSPA2 (heat shock protein family A (Hsp70) member 2)
- PGPEP1 (pyroglutamyl-peptidase I)
- HOXC11 (homeobox C11)
- FSTL3 (follistatin like 3)
- LRCH1 (leucine rich repeats and calponin homology domain containing 1)
- DOCK1 (dedicator of cytokinesis 1)
- S100A4 (S100 calcium binding protein A4)
- PHLPP1 (PH domain and leucine rich repeat protein phosphatase 1)
- CLEC16A (C-type lectin domain containing 16A)
- TMEM53 (transmembrane protein 53)
- ATP13A2 (ATPase cation transporting 13A2)
- ADAM15 (ADAM metallopeptidase domain 15)
- PRAF2 (PRA1 domain family member 2)
- TARS2 (threonyl-tRNA synthetase 2, mitochondrial)
- NDUFA1 (NADH:ubiquinone oxidoreductase subunit A1)
- DGCR11 (DiGeorge syndrome critical region gene 11)
- LAMB3 (laminin subunit beta 3)
- PGAP6 (post-GPI attachment to proteins 6)
- CORO7 (coronin 7)
